Gene list: vorinostat-1161
Species: Homo sapiens
Database: Enrichr library Old CMAP
Set type: genes differentially expressed after treatment with a drug or compound
Resource: http://www.broadinstitute.org/cmap/

Up-regulated or higher (100):
- HEY1 (hes related family bHLH transcription factor with YRPW motif 1)
- MPZL1 (myelin protein zero like 1)
- DNAJB1 (DnaJ heat shock protein family (Hsp40) member B1)
- CRY2 (cryptochrome circadian regulator 2)
- RPL13P5 (ribosomal protein L13 pseudogene 5)
- SUN1 (Sad1 and UNC84 domain containing 1)
- MAK (male germ cell associated kinase)
- TUFT1 (tuftelin 1)
- ARHGAP29 (Rho GTPase activating protein 29)
- CTNS (cystinosin, lysosomal cystine transporter)
- GRK5 (G protein-coupled receptor kinase 5)
- PEX1 (peroxisomal biogenesis factor 1)
- KATNB1 (katanin regulatory subunit B1)
- SLC9A1 (solute carrier family 9 member A1)
- MARCKS (myristoylated alanine rich protein kinase C substrate)
- SECISBP2L (SECIS binding protein 2 like)
- CPNE3 (copine 3)
- PCYOX1 (prenylcysteine oxidase 1)
- SPINK2 (serine peptidase inhibitor Kazal type 2)
- EFNB2 (ephrin B2)
- ZSCAN16 (zinc finger and SCAN domain containing 16)
- EPAS1 (endothelial PAS domain protein 1)
- ASMTL (acetylserotonin O-methyltransferase like)
- HOXA5 (homeobox A5)
- KIAA0513 (KIAA0513)
- FUCA1 (alpha-L-fucosidase 1)
- POR (cytochrome p450 oxidoreductase)
- DNAAF1 (dynein axonemal assembly factor 1)
- AREG (amphiregulin)
- ID3 (inhibitor of DNA binding 3)
- KIF5C (kinesin family member 5C)
- SURF2 (surfeit 2)
- CREB3 (cAMP responsive element binding protein 3)
- DYRK3 (dual specificity tyrosine phosphorylation regulated kinase 3)
- GAS2L1 (growth arrest specific 2 like 1)
- RND1 (Rho family GTPase 1)
- ITIH4 (inter-alpha-trypsin inhibitor heavy chain 4)
- GIPC1 (GIPC PDZ domain containing family member 1)
- NEU1 (neuraminidase 1)
- MCOLN1 (mucolipin TRP cation channel 1)
- RPS6KA2 (ribosomal protein S6 kinase A2)
- NMRK1 (nicotinamide riboside kinase 1)
- GLRX (glutaredoxin)
- RAB40B (RAB40B, member RAS oncogene family)
- CRISPLD2 (cysteine rich secretory protein LCCL domain containing 2)
- SPTAN1 (spectrin alpha, non-erythrocytic 1)
- AAMDC (adipogenesis associated Mth938 domain containing)
- FAM131A (family with sequence similarity 131 member A)
- RGL1 (ral guanine nucleotide dissociation stimulator like 1)
- ARG2 (arginase 2)
- TSPAN13 (tetraspanin 13)
- STXBP1 (syntaxin binding protein 1)
- ARHGEF3 (Rho guanine nucleotide exchange factor 3)
- SERPINB9 (serpin family B member 9)
- FLNB (filamin B)
- CAMSAP2 (calmodulin regulated spectrin associated protein family member 2)
- RAB11FIP1 (RAB11 family interacting protein 1)
- PLS1 (plastin 1)
- CYRIA (CYFIP related Rac1 interactor A)
- PCNX2 (pecanex 2)
- MAN1A1 (mannosidase alpha class 1A member 1)
- POLB (DNA polymerase beta)
- CGRRF1 (cell growth regulator with ring finger domain 1)
- CD59 (CD59 molecule (CD59 blood group))
- MAP2K6 (mitogen-activated protein kinase kinase 6)
- ALDH6A1 (aldehyde dehydrogenase 6 family member A1)
- PDE4DIP (phosphodiesterase 4D interacting protein)
- ATP6V1A (ATPase H+ transporting V1 subunit A)
- TESK2 (testis associated actin remodelling kinase 2)
- POU4F1 (POU class 4 homeobox 1)
- ARMC9 (armadillo repeat containing 9)
- MYBL1 (MYB proto-oncogene like 1)
- MFN1 (mitofusin 1)
- CASP9 (caspase 9)
- FNBP1L (formin binding protein 1 like)
- PADI2 (peptidyl arginine deiminase 2)
- NIPAL3 (NIPA like domain containing 3)
- PFN2 (profilin 2)
- TCEA2 (transcription elongation factor A2)
- CDKL3 (cyclin dependent kinase like 3)
- BIK (BCL2 interacting killer)
- WDR19 (WD repeat domain 19)
- ZC2HC1A (zinc finger C2HC-type containing 1A)
- CSRNP2 (cysteine and serine rich nuclear protein 2)
- ABHD6 (abhydrolase domain containing 6, acylglycerol lipase)
- APBB2 (amyloid beta precursor protein binding family B member 2)
- ADRB2 (adrenoceptor beta 2)
- CXADR (CXADR cell adhesion molecule)
- TUBB2A (tubulin beta 2A class IIa)
- SERPINI1 (serpin family I member 1)
- MT1G (metallothionein 1G)
- DNAJC6 (DnaJ heat shock protein family (Hsp40) member C6)
- TPMT (thiopurine S-methyltransferase)
- ENO2 (enolase 2)
- DHRS1 (dehydrogenase/reductase 1)
- H1-0 (H1.0 linker histone)
- ST3GAL5 (ST3 beta-galactoside alpha-2,3-sialyltransferase 5)
- BBS1 (Bardet-Biedl syndrome 1)
- RRAS (RAS related)
- PALLD (palladin, cytoskeletal associated protein)

Down-regulated or lower (100):
ADCY7, ADNP, ANP32A-IT1, ARHGAP45, ATP8B4, BATF, BDH1, BMI1, C3AR1, CACNA2D3, CALHM2, CASD1, CCL2, CCL4, CD14, CD244, CD69, CDKN1B, CEBPE, CLEC5A, CSK, CTCF, CTPS1, CUL1, CXCL8,
CYP20A1, CYTIP, DENND4B, DTWD1, E2F8, ECHDC2, EMG1, ERBIN, EVI2A, EVI2B, FCGR1BP, FES, FGR, GFI1, GPR18, GPR183, GSE1, IFNGR2, IRAG2, JADE1, KBTBD11, KBTBD2, KCNA3, KEAP1, LAIR1,
LANCL2, LCP2, LMNB1, LMO2, LOC728855, LYL1, MEPCE, MID1IP1, MS4A6A, MSL1, NETO2, NFE2, NFKB1, NMI, NSMAF, P2RY2, PARP4, PARP8, PECAM1, PLAU, PPRC1, PRRG4, PTPN6, PTPN7, PTPN9,
RCBTB2, RGS19, RNF125, SETD1B, SLA, SLC22A4, SNUPN, SPRY2, SREK1, TARP, TASL, TLR2, TNFRSF1A, TOE1, TRAC, TRIB3, TRIM13, TRIM8, USP13, WT1, XBP1, ZC3H4, ZEB2, ZNF33B, ZNF573
